Genes Changed In Inferior Olive Of 5 Week Old Atxn1[154Q/2Q] Vs WT GSE122099
Mus musculus, Enrichr library HDSigDB Mouse 2021

Study: GSE122099
Set type: gene signatures collected for Huntington's disease research
Resource: https://www.hdinhd.org/

Genes (54):
- Drc12 (dynein regulatory complex subunit 12)
- Gal (galanin and GMAP prepropeptide)
- Kcnq4 (potassium voltage-gated channel, subfamily Q, member 4)
- Igfbp2 (insulin-like growth factor binding protein 2)
- Igf2 (insulin-like growth factor 2)
- Tpt1 (tumor protein, translationally-controlled 1)
- Eln (elastin)
- Chga (chromogranin A)
- Eomes (eomesodermin)
- Rplp2-ps1 (ribosomal protein lateral stalk subunit P2, pseudogene 1)
- Rps16 (ribosomal protein S16)
- Myl12b (myosin, light chain 12B, regulatory)
- Gpr88 (G-protein coupled receptor 88)
- Pafah1b3 (platelet-activating factor acetylhydrolase, isoform 1b, subunit 3)
- Rps9 (ribosomal protein S9)
- Tuba1c (tubulin, alpha 1C)
- Stac (src homology three (SH3) and cysteine rich domain)
- Inmt (indolethylamine N-methyltransferase)
- Dynlrb1 (dynein light chain roadblock-type 1)
- Zc3h11a (zinc finger CCCH type containing 11A)
- Chgb (chromogranin B)
- Resp18 (regulated endocrine-specific protein 18)
- Paqr7 (progestin and adipoQ receptor family member VII)
- Lgi2 (leucine-rich repeat LGI family, member 2)
- Calb2 (calbindin 2)
- Nme3 (NME/NM23 nucleoside diphosphate kinase 3)
- Col1a2 (collagen, type I, alpha 2)
- Ppp1r1b (protein phosphatase 1, regulatory inhibitor subunit 1B)
- Nppc (natriuretic peptide type C)
- Mdfi (MyoD family inhibitor)
- Ifi27l2b (interferon, alpha-inducible protein 27 like 2B)
- Trpv4 (transient receptor potential cation channel, subfamily V, member 4)
- Kcnj14 (potassium inwardly-rectifying channel, subfamily J, member 14)
- Ndufa3 (NADH:ubiquinone oxidoreductase subunit A3)
- Pou4f1 (POU domain, class 4, transcription factor 1)
- Kcng1 (potassium voltage-gated channel, subfamily G, member 1)
- Crh (corticotropin releasing hormone)
- Lgals3bp (lectin, galactoside-binding, soluble, 3 binding protein)
- Tph2 (tryptophan hydroxylase 2)
- Galnt2 (polypeptide N-acetylgalactosaminyltransferase 2)
- Pvalb (parvalbumin)
- Prkcd (protein kinase C, delta)
- B2m (beta-2 microglobulin)
- Phox2b (paired-like homeobox 2b)
- Prok1 (prokineticin 1)
- Cnih3 (cornichon family AMPA receptor auxiliary protein 3)
- Htra1 (HtrA serine peptidase 1)
- Rims4 (regulating synaptic membrane exocytosis 4)
- Pcolce (procollagen C-endopeptidase enhancer protein)
- Col1a1 (collagen, type I, alpha 1)
- Hoxd1 (homeobox D1)
- Col6a1 (collagen, type VI, alpha 1)
- Dsp (desmoplakin)
- Rps8 (ribosomal protein S8)
